# CPC013 A375 6H-s1057-10.0

Organism: Homo sapiens
Source: Enrichr library LINCS L1000 Chem Pert
Set type: genes differentially expressed after treatment with a drug or compound
Resource: https://clue.io/

Up-regulated or higher (74):
ABCA5, ABCA6, ACTG1, AK2, AKT3, ALDOC, ANGPT2, ANXA2P1, APMAP, AQP1, ARHGAP28, ARID5B, ATP7A, ATP9B, BABAM2, BCKDK, BCL10, CA4, CCDC25, CCDC6, CCHCR1, CCL25, CCNC, CCND2, CDC14B,
CEND1, CEP72, COA1, CTBP1, CTF1, DAXX, DHRS12, DNAI2, DR1, DTNA, ENPP1, FAIM, FBXL12, GABRB3, GPR137, H4C4, HACD3, HADH, HAVCR1, HDAC6, HLA-DRA, INTS1, KIF5C, LAP3, LOXL3,
MNAT1, NEU2, NOTCH1, NPEPL1, NPRL3, NPY, NR0B1, NR0B2, ODAD2, PGRMC1, PPP2R3C, PTK2B, REEP4, RPA1, RREB1, SMNDC1, SOS2, TAOK2, TLCD3A, TM4SF1, TMEM230, WASHC3, XK, ZKSCAN5

Down-regulated or lower (80):
ABCC6, ABCE1, ADAM23, AMACR, AMBN, ANKRD46, AP2S1, APEH, APPBP2, ASGR2, ATP2B2, ATXN7L1, BHLHE40, BIRC3, BPHL, BRCA2, CAMSAP2, CD164, CHL1, COCH, COL18A1, DCAF7, DCAF8, DDX19A, DPM3,
EDAR, EDEM2, EGFR, FEV, FH, GABRR2, GAL, GHRHR, HSPH1, HTR2C, HTR3A, IDH2, IGFBP1, KDSR, KRT31, LIG3, MAPKBP1, MELK, MYO1F, NGRN, NPEPL1, NRAS, PLEKHH3, PLXDC1, PLXNA1,
POLR1HASP, PPP6R1, PTK2, RACGAP1, RFPL2, RUVBL1, SCP2, SLC19A4P, SLC22A1, SPATA6, SSTR3, TP53BP2, ZNF783, ZNF787, ZNF79, ZNF839, ZNF84, ZNF93, ZNHIT1, ZNHIT2, ZNHIT3, ZNHIT6, ZNRF4, ZP2, ZPBP,
ZRSR2, ZSCAN12, ZSCAN16, ZYX, ZZEF1
